# CPC006 WSUDLCL2 6H-zileuton-160.0

Organism: Homo sapiens
Source: Enrichr library LINCS L1000 Chem Pert
Set type: genes differentially expressed after treatment with a drug or compound
Resource: https://clue.io/

Up-regulated or higher (76):
- ACOX1 (acyl-CoA oxidase 1)
- ADAMTS8 (ADAM metallopeptidase with thrombospondin type 1 motif 8)
- ANGEL2 (angel homolog 2)
- APEH (acylaminoacyl-peptide hydrolase)
- APOF (apolipoprotein F)
- AREG (amphiregulin)
- ARHGAP19 (Rho GTPase activating protein 19)
- ARHGAP22 (Rho GTPase activating protein 22)
- ARHGAP33 (Rho GTPase activating protein 33)
- ASIC2 (acid sensing ion channel subunit 2)
- ATF4 (activating transcription factor 4)
- ATP2B1 (ATPase plasma membrane Ca2+ transporting 1)
- ATP4B (ATPase H+/K+ transporting subunit beta)
- ATP6V0E1 (ATPase H+ transporting V0 subunit e1)
- ATP6V1E1 (ATPase H+ transporting V1 subunit E1)
- AVEN (apoptosis and caspase activation inhibitor)
- BMP7 (bone morphogenetic protein 7)
- C1orf21 (chromosome 1 open reading frame 21)
- CALCRL (calcitonin receptor like receptor)
- CAPG (capping actin protein, gelsolin like)
- CAPN10 (calpain 10)
- CAV1 (caveolin 1)
- CDH6 (cadherin 6)
- CHAC1 (ChaC glutathione specific gamma-glutamylcyclotransferase 1)
- CLEC16A (C-type lectin domain containing 16A)
- CRYZ (crystallin zeta)
- CSNK1A1 (casein kinase 1 alpha 1)
- CYP2A6 (cytochrome P450 family 2 subfamily A member 6)
- CYP2J2 (cytochrome P450 family 2 subfamily J member 2)
- CYSLTR2 (cysteinyl leukotriene receptor 2)
- DDR2 (discoidin domain receptor tyrosine kinase 2)
- EFNB2 (ephrin B2)
- EHBP1 (EH domain binding protein 1)
- EN1 (engrailed homeobox 1)
- ENDOU (endonuclease, poly(U) specific)
- EPOR (erythropoietin receptor)
- ERCC5 (ERCC excision repair 5, endonuclease)
- FBXW10B (F-box and WD repeat domain containing 10B)
- FGFR2 (fibroblast growth factor receptor 2)
- FYN (FYN proto-oncogene, Src family tyrosine kinase)
- FZD1 (frizzled class receptor 1)
- GABBR2 (gamma-aminobutyric acid type B receptor subunit 2)
- GABRA6 (gamma-aminobutyric acid type A receptor subunit alpha6)
- GAPDH (glyceraldehyde-3-phosphate dehydrogenase)
- GCAT (glycine C-acetyltransferase)
- GMDS (GDP-mannose 4,6-dehydratase)
- GOLGB1 (golgin B1)
- GPRASP3 (G protein-coupled receptor associated sorting protein family member 3)
- GUF1 (GTP binding elongation factor GUF1)
- HDC (histidine decarboxylase)
- HEXIM1 (HEXIM P-TEFb complex subunit 1)
- HNRNPH2 (heterogeneous nuclear ribonucleoprotein H2)
- HTR5A (5-hydroxytryptamine receptor 5A)
- IL13RA1 (interleukin 13 receptor subunit alpha 1)
- IL21R (interleukin 21 receptor)
- IL27RA (interleukin 27 receptor subunit alpha)
- INE1 (inactivation escape 1)
- INTS9 (integrator complex subunit 9)
- KIR3DL1 (killer cell immunoglobulin like receptor, three Ig domains and long cytoplasmic tail 1)
- L1TD1 (LINE1 type transposase domain containing 1)
- LRFN4 (leucine rich repeat and fibronectin type III domain containing 4)
- MPZL1 (myelin protein zero like 1)
- NCAM1 (neural cell adhesion molecule 1)
- NUP188 (nucleoporin 188)
- OLFML2B (olfactomedin like 2B)
- PIP4K2C (phosphatidylinositol-5-phosphate 4-kinase type 2 gamma)
- PTGES (prostaglandin E synthase)
- PTPRO (protein tyrosine phosphatase receptor type O)
- QKI (QKI, KH domain containing RNA binding)
- RREB1 (ras responsive element binding protein 1)
- SLC1A1 (solute carrier family 1 member 1)
- SMARCD2 (SWI/SNF related BAF chromatin remodeling complex subunit D2)
- TACC2 (transforming acidic coiled-coil containing protein 2)
- TAF4 (TATA-box binding protein associated factor 4)
- TJP1 (tight junction protein 1)
- ZNF821 (zinc finger protein 821)

Down-regulated or lower (73):
- ACKR1 (atypical chemokine receptor 1 (Duffy blood group))
- ACO2 (aconitase 2)
- AHCYL2 (adenosylhomocysteinase like 2)
- ALOX5AP (arachidonate 5-lipoxygenase activating protein)
- AMPD2 (adenosine monophosphate deaminase 2)
- AP3D1 (adaptor related protein complex 3 subunit delta 1)
- ATF7IP (activating transcription factor 7 interacting protein)
- ATP2B2 (ATPase plasma membrane Ca2+ transporting 2)
- ATP5MG (ATP synthase membrane subunit g)
- BABAM2 (BRISC and BRCA1 A complex member 2)
- BLVRA (biliverdin reductase A)
- BMP3 (bone morphogenetic protein 3)
- BTF3 (basic transcription factor 3)
- C5 (complement C5)
- CDC42 (cell division cycle 42)
- CLCA2 (chloride channel accessory 2)
- COCH (cochlin)
- COX5A (cytochrome c oxidase subunit 5A)
- CYP20A1 (cytochrome P450 family 20 subfamily A member 1)
- DUSP7 (dual specificity phosphatase 7)
- DYNLT3 (dynein light chain Tctex-type 3)
- ECHDC1 (ethylmalonyl-CoA decarboxylase 1)
- EDA (ectodysplasin A)
- EIF3M (eukaryotic translation initiation factor 3 subunit M)
- EMC8 (ER membrane protein complex subunit 8)
- ERG28 (ergosterol biosynthesis 28 homolog)
- FAM120A (family with sequence similarity 120 member A)
- FAM131B (family with sequence similarity 131 member B)
- FAM234B (family with sequence similarity 234 member B)
- FGA (fibrinogen alpha chain)
- FXYD5 (FXYD domain containing ion transport regulator 5)
- GDI2 (GDP dissociation inhibitor 2)
- HCN2 (hyperpolarization activated cyclic nucleotide gated potassium and sodium channel 2)
- HFE (homeostatic iron regulator)
- HTR1A (5-hydroxytryptamine receptor 1A)
- IKBKE (inhibitor of nuclear factor kappa B kinase subunit epsilon)
- KCNK10 (potassium two pore domain channel subfamily K member 10)
- KDSR (3-ketodihydrosphingosine reductase)
- KRT84 (keratin 84)
- LDB3 (LIM domain binding 3)
- LIG3 (DNA ligase 3)
- MAU2 (MAU2 sister chromatid cohesion factor)
- MFSD1 (major facilitator superfamily domain containing 1)
- MOCS2 (molybdenum cofactor synthesis 2)
- NCK2 (NCK adaptor protein 2)
- NEU2 (neuraminidase 2)
- NR2C2 (nuclear receptor subfamily 2 group C member 2)
- NR2E1 (nuclear receptor subfamily 2 group E member 1)
- NR4A3 (nuclear receptor subfamily 4 group A member 3)
- NRF1 (nuclear respiratory factor 1)
- NUP153 (nucleoporin 153)
- OGT (O-linked N-acetylglucosamine (GlcNAc) transferase)
- PGRMC1 (progesterone receptor membrane component 1)
- PTPN21 (protein tyrosine phosphatase non-receptor type 21)
- RAB11FIP2 (RAB11 family interacting protein 2)
- RBKS (ribokinase)
- RMC1 (regulator of MON1-CCZ1)
- RPL39L (ribosomal protein L39 like)
- RTN3 (reticulon 3)
- SEC61A2 (SEC61 translocon subunit alpha 2)
- SNTB2 (syntrophin beta 2)
- TBC1D16 (TBC1 domain family member 16)
- TNFRSF11B (TNF receptor superfamily member 11b)
- UBE3C (ubiquitin protein ligase E3C)
- ZNF783 (zinc finger protein 783)
- ZNF787 (zinc finger protein 787)
- ZNF79 (zinc finger protein 79)
- ZNF839 (zinc finger protein 839)
- ZNHIT2 (zinc finger HIT-type containing 2)
- ZNHIT3 (zinc finger HIT-type containing 3)
- ZNHIT6 (zinc finger HIT-type containing 6)
- ZSCAN12 (zinc finger and SCAN domain containing 12)
- ZYX (zyxin)
